dydrogesterone-2811
Homo sapiens, Harmonizome dataset CMAP Signatures of Differentially Expressed Genes for Small Molecules

Set type: small molecule perturbation
Association: gene-small molecule associations by differential expression of gene following small molecule perturbation
Measurement: gene expression by microarray

Increased expression (100):
- ABCB9 (ATP binding cassette subfamily B member 9)
- ALDOB (aldolase, fructose-bisphosphate B)
- ALOX5 (arachidonate 5-lipoxygenase)
- ALS2CL (ALS2 C-terminal like)
- ANGPTL2 (angiopoietin like 2)
- ANKLE2 (ankyrin repeat and LEM domain containing 2)
- APBA1 (amyloid beta precursor protein binding family A member 1)
- ASGR2 (asialoglycoprotein receptor 2)
- ATF6B (activating transcription factor 6 beta)
- ATG10 (autophagy related 10)
- B3GNT3 (UDP-GlcNAc:betaGal beta-1,3-N-acetylglucosaminyltransferase 3)
- BACH1 (BTB domain and CNC homolog 1)
- CACNB2 (calcium voltage-gated channel auxiliary subunit beta 2)
- CAMK2G (calcium/calmodulin dependent protein kinase II gamma)
- CAMSAP1 (calmodulin regulated spectrin associated protein 1)
- CAPN10 (calpain 10)
- CAVIN1 (caveolae associated protein 1)
- CD8A (CD8 subunit alpha)
- CIB2 (calcium and integrin binding family member 2)
- CLDN11 (claudin 11)
- CNOT2 (CCR4-NOT transcription complex subunit 2)
- CR1 (complement C3b/C4b receptor 1 (Knops blood group))
- CTDP1 (CTD phosphatase 1)
- CTSF (cathepsin F)
- CTSZ (cathepsin Z)
- CXCR4 (C-X-C motif chemokine receptor 4)
- CYP2B7P (cytochrome P450 family 2 subfamily B member 7, pseudogene)
- DOK4 (docking protein 4)
- EDNRB (endothelin receptor type B)
- ELAPOR1 (endosome-lysosome associated apoptosis and autophagy regulator 1)
- FEZ2 (fasciculation and elongation protein zeta 2)
- FN1 (fibronectin 1)
- FOXN3 (forkhead box N3)
- FPR2 (formyl peptide receptor 2)
- GFER (growth factor, augmenter of liver regeneration)
- GLYR1 (glyoxylate reductase 1 homolog)
- GMPR (guanosine monophosphate reductase)
- GRIK1 (glutamate ionotropic receptor kainate type subunit 1)
- GRIK5 (glutamate ionotropic receptor kainate type subunit 5)
- GYPB (glycophorin B (MNS blood group))
- HIRA (histone cell cycle regulator)
- HLA-DMB (major histocompatibility complex, class II, DM beta)
- ICA1 (islet cell autoantigen 1)
- ICAM2 (intercellular adhesion molecule 2)
- IDS (iduronate 2-sulfatase)
- IL1RN (interleukin 1 receptor antagonist)
- IL22 (interleukin 22)
- ITM2C (integral membrane protein 2C)
- KCNK10 (potassium two pore domain channel subfamily K member 10)
- KRT2 (keratin 2)
- LATS1 (large tumor suppressor kinase 1)
- LILRA2 (leukocyte immunoglobulin like receptor A2)
- LRP4 (LDL receptor related protein 4)
- MEAK7 (MTOR associated protein MEAK7)
- MEF2D (myocyte enhancer factor 2D)
- NPPB (natriuretic peptide B)
- OGA (O-GlcNAcase)
- OGFR (opioid growth factor receptor)
- ONECUT2 (one cut homeobox 2)
- PACS1 (phosphofurin acidic cluster sorting protein 1)
- PAX5 (paired box 5)
- PEX3 (peroxisomal biogenesis factor 3)
- PIK3IP1 (phosphoinositide-3-kinase interacting protein 1)
- PLIN2 (perilipin 2)
- PML (PML nuclear body scaffold)
- PTPRN2 (protein tyrosine phosphatase receptor type N2)
- PTPRO (protein tyrosine phosphatase receptor type O)
- RAB3IL1 (RAB3A interacting protein like 1)
- RAC2 (Rac family small GTPase 2)
- RASA3 (RAS p21 protein activator 3)
- RGS12 (regulator of G protein signaling 12)
- RHEB (Ras homolog, mTORC1 binding)
- RPS6KA2 (ribosomal protein S6 kinase A2)
- RYR1 (ryanodine receptor 1)
- RYR2 (ryanodine receptor 2)
- SBNO2 (strawberry notch homolog 2)
- SCUBE3 (signal peptide, CUB domain and EGF like domain containing 3)
- SDC2 (syndecan 2)
- SLC43A3 (solute carrier family 43 member 3)
- SLC4A4 (solute carrier family 4 member 4)
- SPEG (striated muscle enriched protein kinase)
- SSTR4 (somatostatin receptor 4)
- SVEP1 (sushi, von Willebrand factor type A, EGF and pentraxin domain containing 1)
- TAOK2 (TAO kinase 2)
- TAPT1 (transmembrane anterior posterior transformation 1)
- TBX5 (T-box transcription factor 5)
- TENT5C (terminal nucleotidyltransferase 5C)
- TICAM1 (TIR domain containing adaptor molecule 1)
- TM4SF1 (transmembrane 4 L six family member 1)
- TNFAIP2 (TNF alpha induced protein 2)
- TPMT (thiopurine S-methyltransferase)
- TRBC1 (T cell receptor beta constant 1)
- TSC22D4 (TSC22 domain family member 4)
- TUBA3C (tubulin alpha 3c)
- USP46 (ubiquitin specific peptidase 46)
- VDR (vitamin D receptor)
- VIM (vimentin)
- VWA5A (von Willebrand factor A domain containing 5A)
- XDH (xanthine dehydrogenase)
- ZFP36L2 (ZFP36 like 2 zinc finger CCCH-type)

Decreased expression (99):
- ACTN4 (actinin alpha 4)
- ACTR3B (actin related protein 3B)
- APOC1 (apolipoprotein C1)
- APOLD1 (apolipoprotein L domain containing 1)
- ARHGDIG (Rho GDP dissociation inhibitor gamma)
- ARHGEF18 (Rho/Rac guanine nucleotide exchange factor 18)
- ARID3A (AT-rich interaction domain 3A)
- ATAD3A (ATPase family AAA domain containing 3A)
- ATP6V0E2 (ATPase H+ transporting V0 subunit e2)
- BATF (basic leucine zipper ATF-like transcription factor)
- BCORL1 (BCL6 corepressor like 1)
- CAMTA2 (calmodulin binding transcription activator 2)
- CBR4 (carbonyl reductase 4)
- CBX8 (chromobox 8)
- CCDC15 (coiled-coil domain containing 15)
- CDR2L (cerebellar degeneration related protein 2 like)
- CEP72 (centrosomal protein 72)
- CHMP6 (charged multivesicular body protein 6)
- CRY2 (cryptochrome circadian regulator 2)
- CTC1 (CST telomere replication complex component 1)
- CYP27B1 (cytochrome P450 family 27 subfamily B member 1)
- DHX35 (DEAH-box helicase 35)
- DNMT3A (DNA methyltransferase 3 alpha)
- EFHD2 (EF-hand domain family member D2)
- ENTPD7 (ectonucleoside triphosphate diphosphohydrolase 7)
- F2R (coagulation factor II thrombin receptor)
- FAAH (fatty acid amide hydrolase)
- FAAP100 (FA core complex associated protein 100)
- FAM30A (family with sequence similarity 30 member A)
- FBXL2 (F-box and leucine rich repeat protein 2)
- FBXO31 (F-box protein 31)
- FCHO1 (FCH and mu domain containing endocytic adaptor 1)
- FOXD1 (forkhead box D1)
- FOXJ2 (forkhead box J2)
- GABRB2 (gamma-aminobutyric acid type A receptor subunit beta2)
- GAMT (guanidinoacetate N-methyltransferase)
- GLB1L2 (galactosidase beta 1 like 2)
- GMIP (GEM interacting protein)
- GNB1L (G protein subunit beta 1 like)
- GRAMD2B (GRAM domain containing 2B)
- H1-0 (H1.0 linker histone)
- H2AC13 (H2A clustered histone 13)
- IFT22 (intraflagellar transport 22)
- IGSF1 (immunoglobulin superfamily member 1)
- INF2 (inverted formin 2)
- JUNB (JunB proto-oncogene, AP-1 transcription factor subunit)
- KPNA4 (karyopherin subunit alpha 4)
- KPNA5 (karyopherin subunit alpha 5)
- LY6D (lymphocyte antigen 6 family member D)
- LY6G5C (lymphocyte antigen 6 family member G5C)
- LYPD1 (LY6/PLAUR domain containing 1)
- LZTS3 (leucine zipper tumor suppressor family member 3)
- MINDY3 (MINDY lysine 48 deubiquitinase 3)
- MITF (melanocyte inducing transcription factor)
- MPPED2 (metallophosphoesterase domain containing 2)
- MRPL4 (mitochondrial ribosomal protein L4)
- MTCP1 (mature T cell proliferation 1)
- MUL1 (mitochondrial E3 ubiquitin protein ligase 1)
- MUM1
- MVD (mevalonate diphosphate decarboxylase)
- MXD3 (MAX dimerization protein 3)
- MYL12A (myosin light chain 12A)
- NDRG4 (NDRG family member 4)
- PCF11 (PCF11 cleavage and polyadenylation factor subunit)
- PCSK1N (proprotein convertase subtilisin/kexin type 1 inhibitor)
- PER3 (period circadian regulator 3)
- PHF11 (PHD finger protein 11)
- PIM2 (Pim-2 proto-oncogene, serine/threonine kinase)
- PLA2G10 (phospholipase A2 group X)
- PLA2G3 (phospholipase A2 group III)
- PRPH (peripherin)
- QTRT1 (queuine tRNA-ribosyltransferase catalytic subunit 1)
- RAC3 (Rac family small GTPase 3)
- RPL23AP32 (ribosomal protein L23a pseudogene 32)
- SAYSD1 (SAYSVFN motif domain containing 1)
- SCRN3 (secernin 3)
- SERPINA5 (serpin family A member 5)
- SHPK (sedoheptulokinase)
- SLC25A23 (solute carrier family 25 member 23)
- SLC38A12 (solute carrier family 38 member 12)
- SLC4A8 (solute carrier family 4 member 8)
- TCTN1 (tectonic family member 1)
- TIGAR (TP53 induced glycolysis regulatory phosphatase)
- TMEM115 (transmembrane protein 115)
- TMEM222 (transmembrane protein 222)
- TRAPPC14 (trafficking protein particle complex subunit 14)
- URB2 (URB2 ribosome biogenesis homolog)
- USB1 (U6 snRNA biogenesis phosphodiesterase 1)
- WDR6 (WD repeat domain 6)
- XYLT2 (xylosyltransferase 2)
- YIPF1 (Yip1 domain family member 1)
- ZFTA (zinc finger translocation associated)
- ZNF134 (zinc finger protein 134)
- ZNF165 (zinc finger protein 165)
- ZNF331 (zinc finger protein 331)
- ZNF365 (zinc finger protein 365)
- ZNF492 (zinc finger protein 492)
- ZNF532 (zinc finger protein 532)
- ZNF862 (zinc finger protein 862)
